CPC013 VCAP 24H-BRD-K16180117-10.0
Homo sapiens, Enrichr library LINCS L1000 Chem Pert

Set type: genes differentially expressed after treatment with a drug or compound
Resource: https://clue.io/

Up-regulated or higher (47):
BTC, ALDH6A1, AKR1C1, AIMP2, AP3S2, CASKIN2, BNC2, ALDOB, PLS1, ANKRD12, CD55, GPATCH8, GNG11, ABCA6, CREBBP, DOCK9, C9, ATXN7L1, ATP6V0C, B4GALT3, AZI2, EVA1B, CEP97, TP53, BCAT1,
PTK2B, CLPP, SCP2, AURKA, FN1, CLSPN, GPR135, ARID5B, ABCA5, CRB1, ARMH3, GNAQ, ADAMTS2, GREM2, H4C4, HEMK1, SLC35F2, CLN3, CD84, FANCI, INPP4B, CALM1

Down-regulated or lower (86):
- RADX (RPA1 related single stranded DNA binding protein, X-linked)
- MTHFD2 (methylenetetrahydrofolate dehydrogenase (NADP+ dependent) 2, methenyltetrahydrofolate cyclohydrolase)
- GABPB1 (GA binding protein transcription factor subunit beta 1)
- RREB1 (ras responsive element binding protein 1)
- LPCAT4 (lysophosphatidylcholine acyltransferase 4)
- ITCH (itchy E3 ubiquitin protein ligase)
- ADCY9 (adenylate cyclase 9)
- TAX1BP1 (Tax1 binding protein 1)
- CALU (calumenin)
- IBTK (inhibitor of Bruton tyrosine kinase)
- CREG1 (cellular repressor of E1A stimulated genes 1)
- KLK13 (kallikrein related peptidase 13)
- RALBP1 (ralA binding protein 1)
- IMPDH1 (inosine monophosphate dehydrogenase 1)
- BCAR3 (BCAR3 adaptor protein, NSP family member)
- ACLY (ATP citrate lyase)
- MAB21L1 (mab-21 like 1)
- NPEPL1 (aminopeptidase like 1)
- ARHGEF18 (Rho/Rac guanine nucleotide exchange factor 18)
- SIGLEC8 (sialic acid binding Ig like lectin 8)
- IQSEC3 (IQ motif and Sec7 domain ArfGEF 3)
- CTTN (cortactin)
- PCNA (proliferating cell nuclear antigen)
- EYA2 (EYA transcriptional coactivator and phosphatase 2)
- NUP88 (nucleoporin 88)
- TAF6 (TATA-box binding protein associated factor 6)
- ATP2B2 (ATPase plasma membrane Ca2+ transporting 2)
- TEAD3 (TEA domain transcription factor 3)
- DLEC1 (DLEC1 cilia and flagella associated protein)
- H2BC8 (H2B clustered histone 8)
- ACAA2 (acetyl-CoA acyltransferase 2)
- NOX4 (NADPH oxidase 4)
- REEP4 (receptor accessory protein 4)
- L1TD1 (LINE1 type transposase domain containing 1)
- ALOX5AP (arachidonate 5-lipoxygenase activating protein)
- LRTM1 (leucine rich repeat transmembrane protein 1)
- COCH (cochlin)
- ID4 (inhibitor of DNA binding 4)
- TGFBR2 (transforming growth factor beta receptor 2)
- BNIP3 (BCL2 interacting protein 3)
- MPP3 (MAGUK p55 scaffold protein 3)
- SYTL2 (synaptotagmin like 2)
- ID3 (inhibitor of DNA binding 3)
- CUL9 (cullin 9)
- IGF2R (insulin like growth factor 2 receptor)
- INPP5D (inositol polyphosphate-5-phosphatase D)
- KAT8 (lysine acetyltransferase 8)
- HNRNPH3 (heterogeneous nuclear ribonucleoprotein H3)
- CCNE2 (cyclin E2)
- NR4A3 (nuclear receptor subfamily 4 group A member 3)
- TES (testin LIM domain protein)
- NR3C1 (nuclear receptor subfamily 3 group C member 1)
- FRMPD4 (FERM and PDZ domain containing 4)
- CASP1 (caspase 1)
- PRDM5 (PR/SET domain 5)
- TAF4 (TATA-box binding protein associated factor 4)
- NOX5 (NADPH oxidase 5)
- CAPG (capping actin protein, gelsolin like)
- TM4SF1 (transmembrane 4 L six family member 1)
- BAG3 (BAG cochaperone 3)
- ZBTB35 (zinc finger and BTB domain containing 35)
- COPZ1 (coat protein complex I subunit zeta 1)
- PDE4DIP (phosphodiesterase 4D interacting protein)
- ZNF492 (zinc finger protein 492)
- IGFALS (insulin like growth factor binding protein acid labile subunit)
- PPP4C (protein phosphatase 4 catalytic subunit)
- IL22RA1 (interleukin 22 receptor subunit alpha 1)
- PKLR (pyruvate kinase L/R)
- TBX10 (T-box transcription factor 10)
- HSPG2 (heparan sulfate proteoglycan 2)
- EZH2 (enhancer of zeste 2 polycomb repressive complex 2 subunit)
- ICA1 (islet cell autoantigen 1)
- TM9SF2 (transmembrane 9 superfamily member 2)
- KRAS (KRas proto-oncogene, GTPase)
- TCFL5 (transcription factor like 5)
- KATNA1 (katanin catalytic subunit A1)
- NPAS2 (neuronal PAS domain protein 2)
- HTR2C (5-hydroxytryptamine receptor 2C)
- ENDOU (endonuclease, poly(U) specific)
- RPA1 (replication protein A1)
- ATF1 (activating transcription factor 1)
- GNPAT (glyceronephosphate O-acyltransferase)
- COQ7 (coenzyme Q7, hydroxylase)
- RAB3GAP2 (RAB3 GTPase activating non-catalytic protein subunit 2)
- PPIA (peptidylprolyl isomerase A)
- CMAS (cytidine monophosphate N-acetylneuraminic acid synthetase)
